Set: Rutin (trihydrate)_NCI-H2347
Species: Homo sapiens
Database: Harmonizome dataset Tahoe Therapeutics Tahoe 100M Perturbation Atlas
Description: Rutin (trihydrate) perturbation in NCI-H2347 cell line (Tahoe Therapeutics)
Set type: drug perturbation
Association: gene-drug perturbation associations by differential expression of gene following drug perturbation
Measurement: gene expression by RNA-seq

Increased expression (100):
- FN1 (fibronectin 1)
- MYH9 (myosin heavy chain 9)
- FNDC3B (fibronectin type III domain containing 3B)
- HSP90AB1 (heat shock protein 90 alpha family class B member 1)
- GRB10 (growth factor receptor bound protein 10)
- HSP90B1 (heat shock protein 90 beta family member 1)
- HSPA5 (heat shock protein family A (Hsp70) member 5)
- NPM1 (nucleophosmin 1)
- ASPH (aspartate beta-hydroxylase)
- TRIO (trio Rho guanine nucleotide exchange factor)
- PLEC (plectin)
- FAM13A (family with sequence similarity 13 member A)
- NAMPT (nicotinamide phosphoribosyltransferase)
- HNRNPA1 (heterogeneous nuclear ribonucleoprotein A1)
- TSC22D2 (TSC22 domain family member 2)
- APLP2 (amyloid beta precursor like protein 2)
- ELL2 (elongation factor for RNA polymerase II 2)
- HNRNPU (heterogeneous nuclear ribonucleoprotein U)
- ERRFI1 (ERBB receptor feedback inhibitor 1)
- CTNNB1 (catenin beta 1)
- ERO1A (endoplasmic reticulum oxidoreductase 1 alpha)
- SPTBN1 (spectrin beta, non-erythrocytic 1)
- CANX (calnexin)
- HNRNPA2B1 (heterogeneous nuclear ribonucleoprotein A2/B1)
- PTK2 (protein tyrosine kinase 2)
- DSPP (dentin sialophosphoprotein)
- BHLHE40 (basic helix-loop-helix family member e40)
- FXR1 (FMR1 autosomal homolog 1)
- HSPA8 (heat shock protein family A (Hsp70) member 8)
- LAMC2 (laminin subunit gamma 2)
- NAV2 (neuron navigator 2)
- ARRDC3 (arrestin domain containing 3)
- SLC5A3 (solute carrier family 5 member 3)
- KDM3A (lysine demethylase 3A)
- NDRG1 (N-myc downstream regulated 1)
- RNF145 (ring finger protein 145)
- DYRK1A (dual specificity tyrosine phosphorylation regulated kinase 1A)
- RAD21 (RAD21 cohesin complex component)
- UBA6 (ubiquitin like modifier activating enzyme 6)
- EEF1A1 (eukaryotic translation elongation factor 1 alpha 1)
- TFG (trafficking from ER to golgi regulator)
- APP (amyloid beta precursor protein)
- CTNNA1 (catenin alpha 1)
- FLNA (filamin A)
- FLNB (filamin B)
- TPM3 (tropomyosin 3)
- PABPC1 (poly(A) binding protein cytoplasmic 1)
- MARCHF6 (membrane associated ring-CH-type finger 6)
- ITGB1 (integrin subunit beta 1)
- DHX15 (DEAH-box helicase 15)
- IRF6 (interferon regulatory factor 6)
- MSN (moesin)
- ZNF292 (zinc finger protein 292)
- ADAM9 (ADAM metallopeptidase domain 9)
- MAP4K4 (mitogen-activated protein kinase kinase kinase kinase 4)
- MBOAT2 (membrane bound glycerophospholipid O-acyltransferase 2)
- MAL2 (mal, T cell differentiation protein 2)
- HIF1A (hypoxia inducible factor 1 subunit alpha)
- SLC2A1 (solute carrier family 2 member 1)
- EIF4G2 (eukaryotic translation initiation factor 4 gamma 2)
- PPP1R15A (protein phosphatase 1 regulatory subunit 15A)
- CDC73 (cell division cycle 73)
- CALR (calreticulin)
- TNIP1 (TNFAIP3 interacting protein 1)
- HMGB2 (high mobility group box 2)
- CD46 (CD46 molecule)
- PCBP2 (poly(rC) binding protein 2)
- TBL1XR1 (TBL1X/Y related 1)
- HUWE1 (HECT, UBA and WWE domain containing E3 ubiquitin protein ligase 1)
- YWHAZ (tyrosine 3-monooxygenase/tryptophan 5-monooxygenase activation protein zeta)
- NUP58 (nucleoporin 58)
- YTHDC1 (YTH N6-methyladenosine RNA binding protein C1)
- IQGAP1 (IQ motif containing GTPase activating protein 1)
- EEF2 (eukaryotic translation elongation factor 2)
- TOP1 (DNA topoisomerase I)
- RPL3 (ribosomal protein L3)
- KDM6A (lysine demethylase 6A)
- NCKAP1 (NCK associated protein 1)
- RPL4 (ribosomal protein L4)
- CLIP4 (CAP-Gly domain containing linker protein family member 4)
- KMT2E (lysine methyltransferase 2E (inactive))
- RAD23B (RAD23 nucleotide excision repair protein B)
- SMG7 (SMG7 nonsense mediated mRNA decay factor)
- SPAG9 (sperm associated antigen 9)
- WAC (WW domain containing adaptor with coiled-coil)
- ZC3H11A (zinc finger CCCH-type containing 11A)
- PJA2 (praja ring finger ubiquitin ligase 2)
- PAPOLA (poly(A) polymerase alpha)
- RBM39 (RNA binding motif protein 39)
- USP9X (ubiquitin specific peptidase 9 X-linked)
- CCNL1 (cyclin L1)
- SMAD3 (SMAD family member 3)
- SOD2 (superoxide dismutase 2)
- HELZ (helicase with zinc finger)
- UBR5 (ubiquitin protein ligase E3 component n-recognin 5)
- USP3 (ubiquitin specific peptidase 3)
- ANLN (anillin, actin binding protein)
- PGK1 (phosphoglycerate kinase 1)
- RYK (receptor like tyrosine kinase)
- QKI (QKI, KH domain containing RNA binding)

Decreased expression (100):
- FTL (ferritin light chain)
- GAPDH (glyceraldehyde-3-phosphate dehydrogenase)
- TMSB10 (thymosin beta 10)
- ACTG1 (actin gamma 1)
- PTMA (prothymosin alpha)
- IFI27 (interferon alpha inducible protein 27)
- RPL35A (ribosomal protein L35a)
- RPLP1 (ribosomal protein lateral stalk subunit P1)
- MT2A (metallothionein 2A)
- S100A6 (S100 calcium binding protein A6)
- TPT1 (tumor protein, translationally-controlled 1)
- RPS19 (ribosomal protein S19)
- RPLP2 (ribosomal protein lateral stalk subunit P2)
- POTEF (POTE ankyrin domain family member F)
- RPL34 (ribosomal protein L34)
- RPL8 (ribosomal protein L8)
- ISG15 (ISG15 ubiquitin like modifier)
- IFI6 (interferon alpha inducible protein 6)
- RPS29 (ribosomal protein S29)
- S100A9 (S100 calcium binding protein A9)
- HLA-B (major histocompatibility complex, class I, B)
- S100A10 (S100 calcium binding protein A10)
- RPS13 (ribosomal protein S13)
- RPS6 (ribosomal protein S6)
- EIF1 (eukaryotic translation initiation factor 1)
- IFITM3 (interferon induced transmembrane protein 3)
- CSTB (cystatin B)
- RPS8 (ribosomal protein S8)
- RPL23 (ribosomal protein L23)
- SOX4 (SRY-box transcription factor 4)
- RPS23 (ribosomal protein S23)
- RPL32 (ribosomal protein L32)
- IFITM1 (interferon induced transmembrane protein 1)
- HSP90AA1 (heat shock protein 90 alpha family class A member 1)
- RPS21 (ribosomal protein S21)
- MDK (midkine)
- RPL9 (ribosomal protein L9)
- WSB1 (WD repeat and SOCS box containing 1)
- HSPB1 (heat shock protein family B (small) member 1)
- RPS14 (ribosomal protein S14)
- RPL28 (ribosomal protein L28)
- FBXO32 (F-box protein 32)
- RPL31 (ribosomal protein L31)
- LY6E (lymphocyte antigen 6 family member E)
- RPL37A (ribosomal protein L37a)
- UQCRB (ubiquinol-cytochrome c reductase binding protein)
- RPS15 (ribosomal protein S15)
- RPL37 (ribosomal protein L37)
- ZFP36L1 (ZFP36 like 1 zinc finger CCCH-type)
- RPL36 (ribosomal protein L36)
- CALM1 (calmodulin 1)
- RPL12 (ribosomal protein L12)
- HLA-A (major histocompatibility complex, class I, A)
- KRT7 (keratin 7)
- IFI16 (interferon gamma inducible protein 16)
- RPL15 (ribosomal protein L15)
- RPS3 (ribosomal protein S3)
- CD63 (CD63 molecule)
- ITGA2 (integrin subunit alpha 2)
- S100A11 (S100 calcium binding protein A11)
- RAB7A (RAB7A, member RAS oncogene family)
- RPS27 (ribosomal protein S27)
- RPS27A (ribosomal protein S27a)
- EXT1 (exostosin glycosyltransferase 1)
- RPS10 (ribosomal protein S10)
- RPS16 (ribosomal protein S16)
- RBM25 (RNA binding motif protein 25)
- H3-3B (H3.3 histone B)
- NUCKS1 (nuclear casein kinase and cyclin dependent kinase substrate 1)
- RPL38 (ribosomal protein L38)
- COXFA4L3 (cytochrome c oxidase associated subunit FA4L3)
- GNAS (GNAS complex locus)
- LGALS1 (galectin 1)
- RACK1 (receptor for activated C kinase 1)
- RPS25 (ribosomal protein S25)
- RPS24 (ribosomal protein S24)
- LOC102724023 (glutamine amidotransferase class 1 domain containing 3B)
- CLDN4 (claudin 4)
- ENO2 (enolase 2)
- PFN1 (profilin 1)
- RPS11 (ribosomal protein S11)
- TM4SF1 (transmembrane 4 L six family member 1)
- LMNA (lamin A/C)
- RPL36AL (ribosomal protein L36a like)
- MX2 (MX dynamin like GTPase 2)
- BASP1 (brain abundant membrane attached signal protein 1)
- SH3BGRL3 (SH3 domain binding glutamate rich protein like 3)
- RPS5 (ribosomal protein S5)
- YY1 (YY1 transcription factor)
- RPL36A (ribosomal protein L36a)
- CCNI (cyclin I)
- MAP3K13 (mitogen-activated protein kinase kinase kinase 13)
- ASTN2 (astrotactin 2)
- RPL7A (ribosomal protein L7a)
- EEF1D (eukaryotic translation elongation factor 1 delta)
- HMGA1 (high mobility group AT-hook 1)
- EGR1 (early growth response 1)
- TXNIP (thioredoxin interacting protein)
- TBCA (tubulin folding cofactor A)
- PPDPF (pancreatic progenitor cell differentiation and proliferation factor)
